HttQ74 Changed Genes Before Transgene Induction In PC12 Cells GSE10581
Homo sapiens, Enrichr library HDSigDB Human 2021

Study: GSE10581
Set type: gene signatures collected for Huntington's disease research
Resource: https://www.hdinhd.org/

Genes (75):
- KCTD14 (potassium channel tetramerization domain containing 14)
- ACY3 (aminoacylase 3)
- PPM1L (protein phosphatase, Mg2+/Mn2+ dependent 1L)
- FN3KRP (fructosamine 3 kinase related protein)
- FLYWCH1 (FLYWCH-type zinc finger 1)
- HOXC10 (homeobox C10)
- SERINC5 (serine incorporator 5)
- HM13 (histocompatibility minor 13)
- RGS2 (regulator of G protein signaling 2)
- CCL7 (C-C motif chemokine ligand 7)
- DTX3 (deltex E3 ubiquitin ligase 3)
- MAD2L1BP (MAD2L1 binding protein)
- FRMD8 (FERM domain containing 8)
- HELB (DNA helicase B)
- ARHGAP18 (Rho GTPase activating protein 18)
- TLE3 (TLE family member 3, transcriptional corepressor)
- REEP3 (receptor accessory protein 3)
- LTBP3 (latent transforming growth factor beta binding protein 3)
- CACNG2 (calcium voltage-gated channel auxiliary subunit gamma 2)
- PTRHD1 (peptidyl-tRNA hydrolase domain containing 1)
- PSMB8 (proteasome 20S subunit beta 8)
- KRT1 (keratin 1)
- MAPK13 (mitogen-activated protein kinase 13)
- C9 (complement C9)
- S100A13 (S100 calcium binding protein A13)
- CALD1 (caldesmon 1)
- KRT7 (keratin 7)
- SLC5A5 (solute carrier family 5 member 5)
- PDE9A (phosphodiesterase 9A)
- NR2C1 (nuclear receptor subfamily 2 group C member 1)
- OCM (oncomodulin)
- TTC9 (tetratricopeptide repeat domain 9)
- SEC23A (SEC23 homolog A, COPII component)
- S1PR5 (sphingosine-1-phosphate receptor 5)
- MFGE8 (milk fat globule EGF and factor V/VIII domain containing)
- RFLNB (refilin B)
- DLGAP1 (DLG associated protein 1)
- TTF2 (transcription termination factor 2)
- NNMT (nicotinamide N-methyltransferase)
- AMHR2 (anti-Mullerian hormone receptor type 2)
- SLC66A2 (solute carrier family 66 member 2)
- OASL (2'-5'-oligoadenylate synthetase like)
- UBC (ubiquitin C)
- LGALS1 (galectin 1)
- HORMAD2 (HORMA domain containing 2)
- TMEM150A (transmembrane protein 150A)
- ANKRD42 (ankyrin repeat domain 42)
- DNAJC13 (DnaJ heat shock protein family (Hsp40) member C13)
- TDRD5 (tudor domain containing 5)
- PPM1D (protein phosphatase, Mg2+/Mn2+ dependent 1D)
- IER5L (immediate early response 5 like)
- AMPD3 (adenosine monophosphate deaminase 3)
- ATP6V1G2 (ATPase H+ transporting V1 subunit G2)
- ASMT (acetylserotonin O-methyltransferase)
- CISD3 (CDGSH iron sulfur domain 3)
- PIK3R3 (phosphoinositide-3-kinase regulatory subunit 3)
- ATRIP (ATR interacting protein)
- OCM2 (oncomodulin 2)
- PTGDR (prostaglandin D2 receptor)
- KCNC1 (potassium voltage-gated channel subfamily C member 1)
- PIH1D1 (PIH1 domain containing 1)
- PEX16 (peroxisomal biogenesis factor 16)
- NIM1K (NIM1 serine/threonine protein kinase)
- TCF7L2 (transcription factor 7 like 2)
- HOXB5 (homeobox B5)
- MGST3 (microsomal glutathione S-transferase 3)
- SPA17 (sperm autoantigenic protein 17)
- KCNB2 (potassium voltage-gated channel subfamily B member 2)
- FRMD8P1 (FERM domain containing 8 pseudogene 1)
- SPECC1L (sperm antigen with calponin homology and coiled-coil domains 1 like)
- SNX18 (sorting nexin 18)
- RNF151 (ring finger protein 151)
- SLC39A6 (solute carrier family 39 member 6)
- ZMYND8 (zinc finger MYND-type containing 8)
- B3GALNT1 (beta-1,3-N-acetylgalactosaminyltransferase 1 (Globoside blood group))
